LJP005 HS578T 3H-TGX-221-10
Homo sapiens, Enrichr library LINCS L1000 Chem Pert

Set type: genes differentially expressed after treatment with a drug or compound
Resource: https://clue.io/

Up-regulated or higher (33):
ANXA3, APOD, CARMIL1, CCNG2, CDKN1B, CDKN1C, CLGN, DCN, DLK1, FXYD3, GAS1, H2BC12, HPGD, HSPA6, IGF2BP3, IRS2, KLK10, KRT14, KRT6A, KRT6B, LAMB1, MAGEA3, MAGEA6, NEBL, OSR2,
PALMD, PLTP, RHOBTB3, SERPINB5, TNFSF10, TPSAB1, TPSB2, TRIM2

Down-regulated or lower (28):
GREM1, ARL4C, DKK1, PLAC8, PTPN12, CCND1, IL7R, ADH5, DUSP6, LTB, SNAP25, CLIC4, FOSL1, HIP1, NGRN, SLC4A4, PLAUR, PLN, IFITM1, PLAT, PHLDA2, AREG, HLA-DQB1, SYNE2, STC1,
RUBCNL, NR4A3, TYROBP
